Organism: Homo sapiens
Source: Enrichr library HDSigDB Human 2021
Set type: gene signatures collected for Huntington's disease research
Resource: https://www.hdinhd.org/

Genes (456):
CDK11A, ZNF385B, KLF15, GPX3, UBE3A, STRBP, PLAC8, SLC25A25, ERCC5, S100A4, HSP90AA1, TEK, LARP1, FCN2, IGHM, MEG8, FOXO1, ABRA, STC2, RBFOX1, PI16, CPNE2, FABP3, CCDC3, ATP1B4,
MRLN, SAMD14, PLPP3, KLHDC1, RP9, HSP90AB3P, CCDC146, KIAA1217, NTNG1, SLC43A3, USP17L24, FSCN1, TOB1, SEMA5B, NXN, HK2, CDKN1C, NOG, DNAJC1, POPDC1, LRTM1, PGM5, PKP4, HSPB3, HSP90AA4P,
PDLIM7, MAP3K7CL, KMT5A, HMCN2, CHAC1, IFIT1, TCEAL3, DOK5, HSF2, LYPD6, KRT222, SMPX, CRIP3, PPP1R3C, FXR1, RBM24, LHX2, MYH2, BGN, TNNC1, PLIN4, FAM133A, GPATCH8, USP17L12, SLC47A1,
DAB2IP, USP17L10, KREMEN1, CDC14A, TAL2, YWHAZ, XIRP1, CHRNG, IL33, ACTC1, TUBB2B, PRND, CHP1, CPEB2, MXRA7, MBP, IDH2, ZBTB16, PTX3, TSPAN13, SPC25, LRRC15, SEC62, UBE2R2, CAVIN4,
ATP2A1, STXBP4, STYX, GET4, SNHG20, NAA15, SULT1A4, TUBB2A, NRXN3, PDAP1, CEP41, TXNIP, MANF, SEC24A, CCND1, COL18A1, MSTN, SCHIP1, USP17L22, HIVEP2, LYVE1, DDX20, SBK2, FTSJ3, WBP1L,
CRIP2, HSPG2, RPS23, TUBB6, EIF5B, MORC4, CIITA, ANKRD55, USP17L21, DLK1, OLFML2B, ZFAND5, PDE4A, CNTN1, ACTN4, EGFLAM, EMP1, HSPB1, USP17L29, MACF1, CD93, IL4R, PNRC2, MCFD2, AQP11,
USP18, AGL, SOX11, ANK1, ANKRD1, COG8, DBP, PABIR2, SOX6, SCD, NRIP1, TPM2, MT-TD, FCN1, YIPF2, DPEP1, ADCY5, TRAF3, GRB14, TPPP, CDH5, SCX, UCHL1, SORBS2, PLEKHB1,
METTL21C, TCEAL5, USP41P, SH3BGRL3, GPCPD1, MYMK, COL14A1, TSHZ2, USP17L28, USP17L15, USP17L3, RHOC, USP17L26, LCN2, NEXN, TPPP3, USP17L7, USP17L1, VAMP1, SPCS2, SULT1A1, MGAM, AZIN1, TNFSF13, NES,
MRPL23, LMNA, LLPH, ZFHX3, KLF13, SYN3, TCEA3, STRIT1, MNDA, USP17L11, SCTR, ENKUR, BCL6, SLC47A2, PLEKHO1, KAZALD1, SACS, LNPK, SYTL2, PDLIM1, TPM3, TMEM109, OTOG, GNL2, QRICH1,
ZDBF2, PYHIN1, MYH6, RELN, PON1, SULT1A3, FLNC, NDUFA8, MCM7, TCEAL7, VCAN, DHCR24, MAP2K2, EIF3E, GREM2, MSS51, CD81, PAX7, AFF3, VAMP5, NGFR, USP17L19, RXRG, HMGCL, SPEG,
NPNT, ANGPTL7, LDLR, SOCS2, PSMB6, PRUNE2, GLUL, USP2, FNDC5, RPL13, MYH8, EMP3, RUNX1, ZEB2, FLNA, UBAP2L, RSBN1L, NFATC2, SCARA5, IGFBP4, PKNOX2, KRT18, NCMAP, FHL1, ANKHD1,
TM6SF1, PLCD4, HSP90AB1, GPRC5A, FLRT3, USP17L6P, HMGN3, RRAD, TRERF1, EXOSC8, CNTNAP2, ACOT9, USP17L4, IQCJ-SCHIP1, NPR2, COPG2, TENM3, SCG3, FMNL3, EDA2R, CHRNA9, COL6A6, ECM1, KLHL23, KCNN3,
SLN, MYOZ2, INMT, BZW2, IFT122, CAMK2D, ANXA2P2, AMD1, MYH1, CLIP1, SMOX, NUDT6, NREP, CYFIP2, MAL, IL12RB2, USP17L30, LMCD1, POPDC3, TAGLN2, C1QTNF3, ARAP1, TMEM185A, AMOTL2, ZDHHC17,
MAP7D1, KCNAB1, NAB2, QRSL1, CHIA, CLEC2D, KCNMA1, METTL15, ANKHD1-EIF4EBP3, COL3A1, USP17L8, PLA2G2D, NENF, CAMK1D, RXFP1, DDAH1, CSRP3, FABP5P3, ZCCHC14, USP17L5, CHD7, MMD2, ATP2A2, CDK11B, SHISA4,
APLN, TRDN, RPS13, C2CD2, UPF2, CD44, BMP7, LGALS3BP, CPNE8, MUSTN1, PHIP, PIK3CA, SERPINB6, SLCO2B1, MLXIPL, TRANK1, HSPB7, CD163, SNRNP48, PNISR, KBTBD12, PCP4L1, USP17L25, METTL15P1, SERPINB1,
OGN, MPZL3, DDIT4L, CTXN3, MRPL43, RAD9B, ABCA1, USP17L18, TEAD4, MAGED2, IFIT1B, CYP51A1, SMTNL1, NEU2, IGF2, GALNT15, CCL2, FLI1, CNTFR, MED13L, CDK15, RNPC3, PAPPA, GATAD1, RSKR,
FKBP5, GPR146, CALM1, PSMB7, ANAPC13, METTL21EP, NNAT, FAM133B, TNNI1, HSPB8, MEOX2, PLIN5, FBLN7, USP17L20, PCBD1, MYH3, GREB1, ANXA2, LUC7L3, CDH4, USP17L2, ACTN2, MAPT, PPP1R12A, CCAR1,
PIM1, TIPARP, CAST, GPT2, SULT1A2, USP17L17, PROCR, DUSP29, C1QTNF5, ANKRD23, HVCN1, PFKFB3, KLHL41, USP17L27, CRAT, THBS1, MAPKAPK5, OMD, TIMP3, PLA2G7, USP17L13, SPON1, CYB5R3, CIB2, FABP5,
TMOD2, SNHG9, CCNDBP1, LRP2BP, MFRP, DGCR2

Gene set: Expression In 4 Wk WT Mice Vs 4 Wk HSALR Myotonic Dystrophy Mice GSE60487
Study: GSE60487
